fluphenazine-5597
Homo sapiens, Harmonizome dataset CMAP Signatures of Differentially Expressed Genes for Small Molecules

Set type: small molecule perturbation
Association: gene-small molecule associations by differential expression of gene following small molecule perturbation
Measurement: gene expression by microarray

Increased expression (100):
- ACADS (acyl-CoA dehydrogenase short chain)
- ADAMTS7 (ADAM metallopeptidase with thrombospondin type 1 motif 7)
- AKAP8L (A-kinase anchoring protein 8 like)
- AQP3 (aquaporin 3 (Gill blood group))
- ARHGEF2 (Rho/Rac guanine nucleotide exchange factor 2)
- BARX2 (BARX homeobox 2)
- BICDL1 (BICD family like cargo adaptor 1)
- C1orf54 (chromosome 1 open reading frame 54)
- C3 (complement C3)
- CA5B (carbonic anhydrase 5B)
- CACNG1 (calcium voltage-gated channel auxiliary subunit gamma 1)
- CASP2 (caspase 2)
- CCDC57 (coiled-coil domain containing 57)
- CCNG2 (cyclin G2)
- CCNK (cyclin K)
- CD53 (CD53 molecule)
- CDC14A (cell division cycle 14A)
- CEACAM3 (CEA cell adhesion molecule 3)
- CLCN6 (Cl-/H+ antiporter 6)
- CLEC4E (C-type lectin domain family 4 member E)
- COL1A1 (collagen type I alpha 1 chain)
- COL7A1 (collagen type VII alpha 1 chain)
- CRIP1 (cysteine rich protein 1)
- CSF1R (colony stimulating factor 1 receptor)
- CSHL1 (chorionic somatomammotropin hormone like 1)
- DIAPH2-AS1 (DIAPH2 antisense RNA 1)
- EPX (eosinophil peroxidase)
- ERO1B (endoplasmic reticulum oxidoreductase 1 beta)
- ESR1 (estrogen receptor 1)
- FAM66D (family with sequence similarity 66 member D)
- FCMR (Fc mu receptor)
- FXYD2 (FXYD domain containing ion transport regulator 2)
- G0S2 (G0/G1 switch 2)
- GEM (GTP binding protein overexpressed in skeletal muscle)
- GJA9 (gap junction protein alpha 9)
- GPR85 (G protein-coupled receptor 85)
- GPSM3 (G protein signaling modulator 3)
- GRB10 (growth factor receptor bound protein 10)
- HAO2 (hydroxyacid oxidase 2)
- HOXB5 (homeobox B5)
- HOXB6 (homeobox B6)
- HPCA (hippocalcin)
- HR (HR lysine demethylase and nuclear receptor corepressor)
- HYAL3 (hyaluronidase 3)
- INSIG1 (insulin induced gene 1)
- ISG20 (interferon stimulated exonuclease gene 20)
- KCNJ1 (potassium inwardly rectifying channel subfamily J member 1)
- KIAA0485
- KLHL24 (kelch like family member 24)
- KRTAP2-4 (keratin associated protein 2-4)
- LDLRAD4 (low density lipoprotein receptor class A domain containing 4)
- LENEP (lens epithelial protein)
- LPIN1 (lipin 1)
- LRP12 (LDL receptor related protein 12)
- MAFF (MAF bZIP transcription factor F)
- MAOB (monoamine oxidase B)
- MAP2 (microtubule associated protein 2)
- MPZ (myelin protein zero)
- MUC5AC (mucin 5AC, oligomeric mucus/gel-forming)
- MXD4 (MAX dimerization protein 4)
- NKTR (natural killer cell triggering receptor)
- NNAT (neuronatin)
- NR4A3 (nuclear receptor subfamily 4 group A member 3)
- NR6A1 (nuclear receptor subfamily 6 group A member 1)
- OPLAH (5-oxoprolinase, ATP-hydrolysing)
- PBXIP1 (PBX homeobox interacting protein 1)
- PCDHGA10 (protocadherin gamma subfamily A, 10)
- PDLIM4 (PDZ and LIM domain 4)
- PLA2G5 (phospholipase A2 group V)
- PLIN2 (perilipin 2)
- PSG6 (pregnancy specific beta-1-glycoprotein 6)
- PTGIS (prostaglandin I2 synthase)
- RFX2 (regulatory factor X2)
- RGS12 (regulator of G protein signaling 12)
- RNASE4 (ribonuclease A family member 4)
- RND1 (Rho family GTPase 1)
- RPL35A (ribosomal protein L35a)
- RPLP2 (ribosomal protein lateral stalk subunit P2)
- S100A7 (S100 calcium binding protein A7)
- SAA3P (serum amyloid A3, pseudogene)
- SCN11A (sodium voltage-gated channel alpha subunit 11)
- SLC1A7 (solute carrier family 1 member 7)
- SNCA (synuclein alpha)
- SNCAIP (synuclein alpha interacting protein)
- SNRNP200 (small nuclear ribonucleoprotein U5 subunit 200)
- SNX1 (sorting nexin 1)
- SYNE3 (spectrin repeat containing nuclear envelope family member 3)
- SYT11 (synaptotagmin 11)
- TCF7 (transcription factor 7)
- TFDP3 (transcription factor Dp family member 3)
- TNFAIP3 (TNF alpha induced protein 3)
- TNFRSF10C (TNF receptor superfamily member 10c)
- TNFSF10 (TNF superfamily member 10)
- TPMT (thiopurine S-methyltransferase)
- TREX1 (three prime repair exonuclease 1)
- TRIM2 (tripartite motif containing 2)
- TRPM3 (transient receptor potential cation channel subfamily M member 3)
- TSC22D2 (TSC22 domain family member 2)
- ZNF358 (zinc finger protein 358)
- ZNF76 (zinc finger protein 76)

Decreased expression (95):
MAST3 XYLT2 SRD5A3 HSPA1L CLSTN2 SYNC MNS1 TMA16 ONECUT2 PPAN TAP1 TOP6BL XYLT1 HERC3 RASSF1 SEMA4A TBC1D12 TMEM121 EN2 HERC6 RAB30 BBS7 OSGIN1 P2RY6 STAG3
HOXD11 PIGQ NT5E QTRT1 EMSY NKAIN1 CBX4 FJX1 PIK3R2 GBP2 SLC27A6 C5AR2 FBXW4 A4GALT NOL6 RIN1 PTPRU FAM120C ITIH2 CRY2 XRCC3 ZNF768 KCNIP1 KIAA0319L CA5BP1
PLXNA3 EVPL NPIPB3 TMPRSS3 ABL2 PLCXD1 NOL12 GAMT EFNA3 LTBP2 SLCO2A1 NDE1 STEEP1 ZNF639 OLFML2A LAMP3 DBNDD1 FLJ11710 DUSP8 CRYBG3 LIG4 MMP2 RAB3A PRF1 NBAS
IQCC STAG3L4 C6orf47 EXD3 TADA2A CLDN15 RFNG UNC119 PYCR3 CDK20 POLL IL15RA ELOA2 C19orf73 PC ARHGEF17 GNA14 TNS2 SLC20A2 ZNF350
